Organism: Rattus norvegicus
Source: Enrichr library Drug Perturbations from GEO 2014
Set type: genes differentially expressed after treatment with a drug or compound
Resource: http://www.ncbi.nlm.nih.gov/geo/

Up-regulated or higher (98):
- Epb41l1 (erythrocyte membrane protein band 4.1-like 1)
- Trak2 (trafficking kinesin protein 2)
- Actb (actin, beta)
- Iscu (iron-sulfur cluster assembly enzyme)
- Kif5c (kinesin family member 5C)
- Nckap1 (NCK-associated protein 1)
- Thy1 (Thy-1 cell surface antigen)
- mt-Co2 (cytochrome c oxidase II, mitochondrial)
- mt-Nd1 (NADH dehydrogenase 1, mitochondrial)
- Hsp90aa1 (heat shock protein 90 alpha family class A member 1)
- Atp6v0c (ATPase H+ transporting V0 subunit C)
- Sae1 (SUMO1 activating enzyme subunit 1)
- Parvb (parvin, beta)
- Mbp (myelin basic protein)
- Slc17a6 (solute carrier family 17 member 6)
- Retreg2 (reticulophagy regulator family member 2)
- Itih3 (inter-alpha trypsin inhibitor, heavy chain 3)
- Aldoa (aldolase, fructose-bisphosphate A)
- Nrsn2 (neurensin 2)
- AI412317
- BM384151
- Nedd4 (NEDD4 E3 ubiquitin protein ligase)
- Bpnt2 (3'(2'), 5'-bisphosphate nucleotidase 2)
- Ppia (peptidylprolyl isomerase A)
- Mapk8ip1 (mitogen-activated protein kinase 8 interacting protein 1)
- mt-Co1 (cytochrome c oxidase I, mitochondrial)
- Atp5pb (ATP synthase peripheral stalk-membrane subunit b)
- Srp14 (signal recognition particle 14)
- Sdha (succinate dehydrogenase complex flavoprotein subunit A)
- App (amyloid beta precursor protein)
- Zwint (ZW10 interacting kinetochore protein)
- Mpped1 (metallophosphoesterase domain containing 1)
- Srpk2 (SRSF protein kinase 2)
- Ptn (pleiotrophin)
- Sptan1 (spectrin, alpha, non-erythrocytic 1)
- LOC683751
- Gria2 (glutamate ionotropic receptor AMPA type subunit 2)
- Mrfap1 (Morf4 family associated protein 1)
- Mtch1 (mitochondrial carrier 1)
- Bcat1 (branched chain amino acid transaminase 1)
- Rps23 (ribosomal protein S23)
- Ndfip1 (Nedd4 family interacting protein 1)
- Ptgds (prostaglandin D2 synthase)
- Rpl30 (ribosomal protein L30)
- BI292028
- Dmtn (dematin actin binding protein)
- mt-Nd2 (NADH dehydrogenase 2, mitochondrial)
- Smim48 (small integral membrane protein 48)
- Coxfa4 (cytochrome c oxidase associated subunit FA4)
- Tma7 (translation machinery associated 7 homolog)
- Bcas1 (brain enriched myelin associated protein 1)
- Sptbn2 (spectrin, beta, non-erythrocytic 2)
- BE109671
- Cdh22 (cadherin 22)
- Ttc3 (tetratricopeptide repeat domain 3)
- Fabp7 (fatty acid binding protein 7)
- Tuba1b (tubulin, alpha 1B)
- Etnk1 (ethanolamine kinase 1)
- Lmo4 (LIM domain only 4)
- Hba-a2 (hemoglobin alpha, adult chain 2)
- Kif1a (kinesin family member 1A)
- Dynlrb1 (dynein light chain roadblock-type 1)
- Cck (cholecystokinin)
- Ankrd13c (ankyrin repeat domain 13C)
- Rps18l5 (ribosomal protein S18-like 5)
- Cox6c (cytochrome c oxidase subunit 6C)
- Tubb2a (tubulin, beta 2A class IIa)
- Atp1b1 (ATPase Na+/K+ transporting subunit beta 1)
- Map2 (microtubule-associated protein 2)
- Nsf (N-ethylmaleimide sensitive factor, vesicle fusing ATPase)
- Sparcl1 (SPARC like 1)
- Rnf14 (ring finger protein 14)
- Uba3 (ubiquitin-like modifier activating enzyme 3)
- Rpn1 (ribophorin I)
- Ddah1 (dimethylarginine dimethylaminohydrolase 1)
- Ccn3 (cellular communication network factor 3)
- Basp1 (brain abundant, membrane attached signal protein 1)
- Hsp90ab1 (heat shock protein 90 alpha family class B member 1)
- Ttyh1 (tweety family member 1)
- Atp5f1b (ATP synthase F1 subunit beta)
- LOC363306
- Pja2 (praja ring finger ubiquitin ligase 2)
- Uqcrh (ubiquinol-cytochrome c reductase hinge protein)
- Sdhc (succinate dehydrogenase complex subunit C)
- Cpe (carboxypeptidase E)
- Enpp2 (ectonucleotide pyrophosphatase/phosphodiesterase 2)
- AA943569
- Mobp (myelin-associated oligodendrocyte basic protein)
- Hpca (hippocalcin)
- Cox8a (cytochrome c oxidase subunit 8A)
- Hbb-bt (hemoglobin, beta adult t chain)
- BI273981
- Atp1a3 (ATPase Na+/K+ transporting subunit alpha 3)
- Kifap3 (kinesin-associated protein 3)
- Gnas (GNAS complex locus)
- Gprasp1 (G protein-coupled receptor associated sorting protein 1)
- Sptbn1 (spectrin, beta, non-erythrocytic 1)
- Akr1a1 (aldo-keto reductase family 1 member A1)

Down-regulated or lower (40):
- 1375707_AT
- AI008646
- AI103622
- AI170687
- Atp6v0e1 (ATPase H+ transporting V0 subunit e1)
- Cadm1 (cell adhesion molecule 1)
- Camk2n1 (calcium/calmodulin-dependent protein kinase II inhibitor 1)
- Chgb (chromogranin B)
- Crym (crystallin, mu)
- Fau (FAU ubiquitin like and ribosomal protein S30 fusion)
- Gabarapl1 (GABA type A receptor associated protein like 1)
- Gapdh (glyceraldehyde-3-phosphate dehydrogenase)
- Gja1 (gap junction protein, alpha 1)
- Lingo1 (leucine rich repeat and Ig domain containing 1)
- Tprg1l (tumor protein p63 regulated 1-like)
- Map1b (microtubule-associated protein 1B)
- Mt1a (metallothionein 1a)
- Mt2 (metallothionein 2)
- Ncdn (neurochondrin)
- Nptx1 (neuronal pentraxin 1)
- Nptxr (neuronal pentraxin receptor)
- Olfm1 (olfactomedin 1)
- Opcml (opioid binding protein/cell adhesion molecule-like)
- Penk (proenkephalin)
- Pgk1 (phosphoglycerate kinase 1)
- Rpl14 (ribosomal protein L14)
- Rpl41 (ribosomal protein L41)
- Rps11 (ribosomal protein S11)
- Rps15 (ribosomal protein S15)
- Selenof (selenoprotein F)
- Septin5 (septin 5)
- Slc17a7 (solute carrier family 17 member 7)
- Slc30a3 (solute carrier family 30 member 3)
- Slc3a1 (solute carrier family 3 member 1)
- Snurf (SNRPN upstream open reading frame)
- Sv2b (synaptic vesicle glycoprotein 2b)
- Syn2 (synapsin II)
- Tcf4 (transcription factor 4)
- Vamp2 (vesicle-associated membrane protein 2)
- Wfs1 (wolframin ER transmembrane glycoprotein)

Set: isoflurane rattus norvegicus gpl341 control gds2037 chdir
Study: GDS2037
